Indomethacin-4.5 mg/kg in Water-Rat-Liver-1d
Rattus norvegicus, Enrichr library DrugMatrix

Set type: genes differentially expressed in rat or human cells and tissues after a compound
Resource: https://ntp.niehs.nih.gov/drugmatrix/

Up-regulated or higher (306):
Kat2b, Tuba1b, Cnn3, Mfsd2a, Cpb2, Slc7a7, Rbm25l1, Rps10, Slc27a2, Katnbl1, Fah, Nupr1, Unc5a, Ccng1, Amfr, Adora1, Pgap6, Slc10a1, Dgcr6, Serpina3m, Emc3, Puf60, Acads, Hmgcr, Ppp1cc,
Sars1, Gstp1, Atp5mc2, Rest, Dsp, Tmbim6, Rpl35a, Prelid1, Psmd11, Dapk1, Cox19, Pklr, Pck1, Ciapin1, Tmem50a, Bach1, C3, Gss, Adamts1, Tpt1, Cib2, Prkd3, Gfra3, Pon1, Rpl10,
Hpn, Ang, Slc22a7, Tmem176a, Ifrd1, Pdia3, Ndufs2, Rps17, Klc4, Grhpr, Faap24, Pts, Rpl32, Swi5, Eif4ebp1, Gdf15, Hsd17b10, Eif3h, Serping1, Cyp2e1, Dao, Mrps5, Atf3, Slc2a2, Idi1,
Eif2s1, Ugt2b15, F10, Desi2, Uqcrh, Prph, Ap2m1, Pttg1ip, Ces1c, Tnf, Adra1b, Ybx1, Rpl39, Sdf2l1, Sparc, C8b, Asic3, Cd14, Tst, Crem, Larp7, Amacr, Naxe, Hrg, Jtb,
Gtf2b, Pemt, Rheb, Haao, Gars1, Arf5, Anapc2, Mrfap1, Apoe, Foxa3, Fth1, Nsdhl, Enpep, Ccr5, Odc1, Cox17, LOC685548, Ca3, Rps15, Slc17a5, Polr2i, Fmo1, Nit1, Col18a1, Psmb3,
Rpl18, Hmga2, Arl4a, Btg2, Klkb1, Acadvl, Nedd8, Srp72, Ppm1f, Ywhag, Rai14, Jade1, Spcs3, Dnajc3, Rps5, Mtarc1, Rbm8a, Rnf139, Ap2b1, Rpl6, Psma2, Ppp3r1, Myd88, Psmd6, Ppp1ca,
Nipsnap1, Tat, Gadd45a, Sdc2, Sertad1, Cyp51, Ctsh, Nr0b2, Tsku, Erp29, Sod1, UGT1A6, Gstm1, Gsta3, Sap18, Ostf1, Ndufb8, Npm1, Prodh2, Tmem205, Degs1, Slc25a25, Kcna2, Khk, Foxn3, Hsd17b2,
Rps3a, Psmc1, Fuca1, Psmc4, Luc7l2, Lamtor1, Otc, Vps29, Fetub, Lyve1, Rnls, Cyp1a2, Ptgr1, Lrpprc, Mtarc2, Fbxw5, Nradd, RGD1561181, Hand1, Fads2, Timm8a1, Akr7a3, Gc, Eif3g, Prdx1,
Ces1e, Apoa1, Hmgcs1, Sar1b, Eef1b2, Herpud1, Acaa1b, Abcb11, Alas1, Vps51, Lipc, Gclm, Uox, Os9, Cavin3, Cdc45, Smad5, Chrna1, Stbd1, Gsta2, Cuta, Usp2, Rack1, Shmt2, Arl1,
Vps33b, Eci3, Bsg, Rpl29, Hhex, Chac1, Fh, Rps20, Pkd2, C1qb, RGD1565157, Mvd, Tpsb2, Acta2, Nrep, Ace, Acp3, Alad, Ccnl1, Fabp7, Mat1a, Bri3, Fgb, Sds, Clpp,
Copb2, Adh4, Mcpt1, Leng9, Depp1, Acadl, Pola2, Lurap1l, Etfb, Adh1c, Arg1, Papss2, Mpst, RGD1564906, Perp, Trap1, Urah, Rpl10a, Ephx1, Use1, Psmb9, Adam10, Mgat4b, Hmgb1, Ghdc,
Stard10, Numb, Gch1, Ugp2, Ndel1, Prdx2, Zfp36l1, Gys2, Slc38a2, Aspg, Rpl21, Hspa8, Psme1, Gatad2b, G6pc1, Cdip1, Msmo1, Plau, Mgst1, Uqcc2, Sult2a1, Abcd3, Ppp4r3a, Plac8, Arhgap8,
Flna, Naxd, Hspb3, Zfp36, Tmem150a

Down-regulated or lower (294):
Aadac, Abhd2, Abi1, Acaa2, Acly, Acox2, Acsl3, Adipor2, Adora3, Adss2, Adtrp, Auh, Ahcy, Akr1a1, Akr1c14, Alb, Alcam, Aldh3a2, Aldh6a1, Ammecr1l, Ankrd13c, Anpep, Apcs, Apoa2, Apoa5,
Apoc1, Asgr1, Atp2b1, Atp5f1a, Atp5f1d, Atp5mc1, Atp5mc3, Avpr1a, Azgp1, Baat, Babam2, Bcap31, Bkgd, Bmal1, Bmp1, C13h1orf115, C17h6orf62-ps1, C18h18orf32, C1h19orf12, C2, C4bpa, C4bpb, C5l1, Carhsp1, Cbs,
Ccl6, Cd74, Cdc50a, Cfi, Chchd3, Churc1, Clpx, Cmbl, Cmpk1, Comt, Cops9, Copz1, Cox7b, Cp, Cpn1, Cth, Cxcl12, Cxxc5, Cycs, Cyp2c11, Cyp2c22, Cyp2c6, Cyp3a18, Dab2ip, Dcxr,
Ddc, Dgat2, Dhtkd1, Diaph1, Dmgdh, Dnpep, Dync1i2, Dynlt3, Ece1, Echs1, Ei24, Eif5, Ephx2, Esd, Ethe1, Fabp1, Fads1, Fasn, Fbxo9, Fkbp11, Ftcd, Furin, Fyttd1, G0s2, G3bp2,
Gamt, Gbe1, Gckr, Gdi2, Glod5, Glul, Gnmt, Grpel1, Gstt3, Hao2, Havcr1, HIAT1, Hibadh, Hmgn1, Hnrnpk, Hprt1, Hsbp1, Hsd17b12, Hsd17b6, HSD3B, Hsd3b7, Hspa5, Hspe1, Icam1, Insig2,
Isca2, Itih3, Itih4, Kank1, Kdelr2, Kynu, Lage3, Lamp1, Lamp2, Lamtor2, Lamtor4, Lcat, Ldha, Ldhal1, Litaf, Lman1, LOC100125365, LOC120101643, LOC679725, Lypla2, Mal2, Maob, Map2k5, Marchf6, Mfn2,
Mif, Mogs, Mpc1, Mpnd, Mrpl15, Mrpl16, Mrpl41, Mrpl53, Mrps33, Mrps7, Mxd4, Ndufa5, Ndufb11, Ndufb5, Nedd4, Nfatc4, Nfe2l2, Ninj1, Nipsnap3a, Nit2, Nlgn2, Nme2, Nnt, Notch2, Nt5e,
Osgin1, P4hb, Pacc1, Pah, Pbld1, Pcbp1, Pcca, Pccb, Pdcd6ip, Pecr, Pgk1, Phb2, Phpt1, Pigr, Pip5k1c, Plbd2, Plg, Plpbp, Pmpca, Polg2, Pop5, Popdc2, Ppa1, Ppp1cb, Ppp1r3c,
Proc, Prxl2b, Psma4, Psma5, Psma6, Psmb7, Psmd2, Psme4, Rab11a, Rab29, Rab5if, Rad23b, Rarres2, Rbbp7, Rbis, Rbp1, Rcbtb2, Rcl1, Retsat, RGD1309362, Rida, Rnase4, Rnasek, Rpl12, Rrp7a,
Scp2, Sdf4, Sdhd, Sec11a, Sec11c, Selenof, Selenoi, Selenop, Sephs2, Serp1, Serpina10, Serpina3c, Serpina3n, Serpind1, Slc16a1, Slc19a2, Slc22a1, Slc37a4, Slc38a4, Slc39a8, Slc6a13, Slco1a1, Slco2b1, Smim14, Smpd1,
Snw1, Snx3, Sod2, Son, Spp2, Srd5a1, Ssna1, Ssr2, St3gal6, Stac3, Stat3, Sult1a1, SULT1C1, Sult1e1, Sumo3, Tars1, Tbce, Tcp1, Tfam, Tfrc, Timm10, Timm23, Tln2, Tmed2, Tmed7,
Tmem14c, Tmem256, Tmpo, Tmub1, Trappc13, Tsc22d1, Tubb4b, Txn1, Uba2, Ubl3, Upb1, Vdac2, Vdac3, Vegfa, Vtn, Wbp1l, Zc3h15-ps3, Zfand6, Zfhx4
